TIGAR
Homo sapiens, Harmonizome dataset LINCS L1000 CMAP CRISPR Knockout Consensus Signatures

TP53 induced glycolysis regulatory phosphatase. This gene is regulated as part of the p53 tumor suppressor pathway and encodes a protein with sequence similarity to the bisphosphate domain of the glycolytic enzyme that degrades fructose-2,6-bisphosphate. The protein functions by blocking glycolysis and directing the pathway into the pentose phosphate shunt. Expression of this protein also protects cells from DNA damaging reactive oxygen species and provides some protection from DNA damage-induced apoptosis. The 12p13.32 region that includes this gene is paralogous to the 11q13.3 region. [provided by RefSeq, Jul 2008] (NCBI Entrez Gene Database, 57103)

Link: https://ncbi.nlm.nih.gov/gene/57103
Set type: gene perturbation
Association: gene-gene associations by differential expression of gene A following perturbation of gene B
Measurement: gene expression by L1000 assay

Increased expression (250):
GAPDH, CXCL14, GJA1, AQP3, SERPINB5, PERP, S100A2, TM4SF1, GPX2, AKR1B10, SPINK1, SPRR1B, KRT5, KRT17, KRT23, PLA2G2A, GLOD4, USP7, CLEC2B, EIF5A, PI3, EIF2S3, KRT6B, COL3A1, DNAJA3,
LYPD3, NEAT1, MTUS1, MBD1, HOPX, SPRR1A, TRIM29, PKP1, KLK10, IL1RN, CEACAM1, ARHGEF12, FGFR3, ITGA6, HSD17B2, KRT6A, GUSBP3, SELENOP, MSX1, KRT16, TIMP3, IFI6, KRT14, GUCY1A1, CLEC3B,
F2RL1, AKR1C3, CASP10, IFITM1, PCOLCE, CASP2, SLPI, FABP4, DKK1, A2M, NPIPB3, CD34, GIMAP4, LY6D, FGFBP1, AKR1C1, ADM, ECM1, AKR1C2, TFPI, TSPAN8, CRCT1, FABP5, IFI27, COL6A3,
COL1A2, SFN, OAS1, FN1, SPRR3, DNMT3A, CAV1, CEACAM5, S100A9, DSG3, APOH, F3, LGALS4, AQP1, IVL, HPGD, MRPS16, CALML3, CARHSP1, ACTA2, ATP8B1, CD93, LDHA, CASP1, LIMS1,
KLK8, S100P, IFI44, S100A7, RNASE1, SST, SPINK5, PDLIM1, ZNF586, SEPTIN10, COL15A1, FSCN1, PPL, LUM, PLBD1, COLEC12, STAP2, ALB, FSTL1, RBM34, FRZB, CISH, BEX3, DYNLL1, PALMD,
AHNAK2, ADIRF, ZNF160, GIMAP6, PIM1, DPYSL3, FABP1, DSC2, LPAR6, SPRR2B, MALL, MECOM, S100A14, KLF5, FILIP1L, PLTP, AFP, CRYBG1, IFIT3, PYCARD, CXADR, SOWAHC, VPS37B, COL5A1, COXFA4L2,
FGL1, FH, ELOB, RAB25, KLK11, F2R, MANSC1, COL6A1, OAS2, PCK1, CHMP2A, MMP12, POLR2D, SERPINA1, KRT1, MME, MFAP4, DPYD, NRN1, FMOD, MYBPC1, VWF, CLCA2, SERPINA5, MX1,
GCNT3, OAS3, SDC1, APOB, COX7A2, OPHN1, SRSF5, EMP1, SNAI2, TCIM, TNFAIP6, DDX17, MAGEA3, NDUFB6, C4BPA, MAB21L2, INHBB, CD40, SSPN, FAT4, ERG, PLVAP, MAFB, ZNF611, DCN,
TAGLN, FBLN2, IL32, CDA, TMBIM1, KRT13, NDUFA6, SOD2, DEPP1, ABCC1, ETS2, DUSP7, MPZL2, SDC2, OASL, NDUFA8, CREB3L2, RPL29, CYB5R2, LPAR1, LST1, PGAM1, CD52, MGP, ROBO1,
ELK3, KLK13, CRIP1, HEBP2, TAOK1, SCD5, VCL, IFI44L, RHOD, EFNA1, MX2, NPY1R, BST2, TNFAIP2, IGF2BP3, EPHB3, LAMA4, MOXD1, TTR, CSTA, NFATC3, CEACAM6, MREG, CCN2, GLTP

Decreased expression (250):
PTK2, POLG2, CDH3, BASP1, GALC, TM9SF3, ZBTB18, KRT19, TFPI2, APMAP, KCNJ16, MAMLD1, RTN1, PCP4, SMURF2, CCR7, SMS, TFF3, ERBB4, CHD7, SNX11, PITPNC1, ADCY1, DEGS1, STK17A,
VLDLR, CYP1B1, WT1, NVL, DDIT3, CXCL12, IRX5, ODC1, PRKAR2B, GPR183, DNM3, WWOX, CXCL9, PRKCA, ATP8A1, CTBP2, SLC19A2, IRS2, SNX10, MICAL2, PARP8, ABCC4, TOB1, SLC3A1, GRB14,
SYNGR3, SPOCK1, SFRP1, SYNE1, TRIM37, MYO5A, ZHX2, MSLN, NCAM1, RPIA, FOSL2, ASCL1, SMYD3, ZNF239, WFDC2, ATP13A3, BCHE, NLGN1, FGF13, GEM, IL6, KBTBD11, CD81, PUF60, C3orf52,
SORL1, BIK, RARRES1, FLT3, CD9, CENPU, TPK1, MAGED1, RPS6KC1, ADI1, GALNT7, NUDT4, CUX2, AGTPBP1, ADAMTS1, TNIK, THAP10, RNF144A, RNASE2, GZMK, NR4A2, TSPOAP1, FUCA1, NETO2, CD4,
PIK3CB, SEMA4C, MS4A3, HSPA12A, DEPTOR, ADAM22, SUCLG2, OLIG2, SVIL, GDF15, YME1L1, PIK3R1, SNAPC1, TMOD1, TSPYL5, PTGER4, GNA13, CTSC, KCNN2, GPR18, NAP1L2, RETREG1, PLAAT1, PLP1, NLGN4X,
BCAS3, AKAP12, SCG5, TENM1, MYOF, DUSP2, APOBEC3B, SLC24A3, EIF2AK3, ARHGEF10, RHOB, SUCO, MTPAP, ASNS, RAB20, PDIA6, PENK, DIRAS3, KAT2B, CCL5, TLK2, FLRT3, SLC25A38, UCHL1, SLC22A4,
ARID1A, PRUNE2, AKT3, ROCK2, KCND3, RAB33A, ABCA3, EFHD2, PIP4K2A, PDE10A, PPM1D, EGR3, DGKI, SALL1, PAK3, DNAJC6, MNS1, ZZZ3, AKR7A2, SAMD4A, CBS, HSPA5, TRAF4, FOSB, HLA-DQA1,
NKX2-1, SLC16A4, MYT1L, NAA15, GALNT3, DCBLD2, APBA2, SLC25A36, FECH, CLEC2D, RNF41, IDI1, SAMHD1, ALAS2, TMEM87A, MRPL33, KCNJ15, CXCL1, GPD1L, SPART, SYNE3, GREB1, EPB41L4B, DHTKD1, NKG7,
SLC4A1, SHTN1, SELENBP1, EPCAM, TFF1, ZBTB10, CMAHP, AGO2, ESR1, PFKFB3, TMEM255A, JARID2, NAV3, SEL1L3, KLRK1, TCEAL2, G3BP1, CD8A, SLCO4C1, WWC1, RAD51C, DBF4, AGRN, MTHFD2L, DZANK1,
RRP15, PHLDA2, IL21R, CCN3, L1CAM, ADAMTS3, FEZ1, TENT5C, GATA6, PPP3CA, EHHADH, H2AX, ACSL1, JAK2, HNRNPH3, NACC2, NME7, PPIB, UVRAG, CST7, TIMM9, HPCAL1, ARHGAP29, TSC22D1, CLCN4
